Organism: Homo sapiens
Source: Enrichr library LINCS L1000 Chem Pert
Set type: genes differentially expressed after treatment with a drug or compound
Resource: https://clue.io/

Up-regulated or higher (57):
- REG1A (regenerating family member 1 alpha)
- ABLIM1 (actin binding LIM protein 1)
- FCGBP (Fc gamma binding protein)
- KRT7 (keratin 7)
- NIPSNAP1 (nipsnap homolog 1)
- CP (ceruloplasmin)
- RAP1GAP (RAP1 GTPase activating protein)
- SPINT2 (serine peptidase inhibitor, Kunitz type 2)
- TNFSF10 (TNF superfamily member 10)
- VIM (vimentin)
- RAB29 (RAB29, member RAS oncogene family)
- AKR1B10 (aldo-keto reductase family 1 member B10)
- WDTC1 (WD and tetratricopeptide repeats 1)
- QPCT (glutaminyl-peptide cyclotransferase)
- AKR1C3 (aldo-keto reductase family 1 member C3)
- SLC1A4 (solute carrier family 1 member 4)
- TNS1 (tensin 1)
- PBXIP1 (PBX homeobox interacting protein 1)
- SERPINB9 (serpin family B member 9)
- C2CD5 (C2 calcium dependent domain containing 5)
- LOC100505650
- S100P (S100 calcium binding protein P)
- FGFR2 (fibroblast growth factor receptor 2)
- JUP (junction plakoglobin)
- ERBB3 (erb-b2 receptor tyrosine kinase 3)
- TUBA1A (tubulin alpha 1a)
- CEACAM6 (CEA cell adhesion molecule 6)
- DAPK1 (death associated protein kinase 1)
- SPINK1 (serine peptidase inhibitor Kazal type 1)
- SIDT2 (SID1 transmembrane family member 2)
- FOXO4 (forkhead box O4)
- ORAI3 (ORAI calcium release-activated calcium modulator 3)
- SSPN (sarcospan)
- BEX1 (brain expressed X-linked 1)
- DNAJC12 (DnaJ heat shock protein family (Hsp40) member C12)
- IFI44L (interferon induced protein 44 like)
- DMXL2 (Dmx like 2)
- HPGD (15-hydroxyprostaglandin dehydrogenase)
- KRT19 (keratin 19)
- TRPM4 (transient receptor potential cation channel subfamily M member 4)
- PLCB4 (phospholipase C beta 4)
- INA (internexin neuronal intermediate filament protein alpha)
- MARCKSL1 (MARCKS like 1)
- RAB13 (RAB13, member RAS oncogene family)
- CEP68 (centrosomal protein 68)
- PNMA2 (PNMA family member 2)
- DDX17 (DEAD-box helicase 17)
- LYZ (lysozyme)
- ACKR3 (atypical chemokine receptor 3)
- MTUS1 (microtubule associated scaffold protein 1)
- RAB4A (RAB4A, member RAS oncogene family)
- HLA-E (major histocompatibility complex, class I, E)
- SOX4 (SRY-box transcription factor 4)
- MFAP5 (microfibril associated protein 5)
- GPNMB (glycoprotein nmb)
- INAVA (innate immunity activator)
- MTSS1 (MTSS I-BAR domain containing 1)

Down-regulated or lower (30):
ADH1B, AREG, CADM1, CALM3, CD36, CDC20, CKS2, CTSC, CXCL12, EFEMP1, EIF5A, EREG, FOSL1, GABBR2, GPM6B, ID1, ID3, IFRD2, IGHM, LEF1, MMD, ODC1, PDLIM1, PHLDA1, SCEL,
SHC1, SNAI2, STC1, STK17A, TMEM70

Gene list: LJP008 HT29 24H-GSK-1059615-1.11
